# Larotrectinib sulfate_RKO

Organism: Homo sapiens
Source: Harmonizome dataset Tahoe Therapeutics Tahoe 100M Perturbation Atlas
Set type: drug perturbation
Association: gene-drug perturbation associations by differential expression of gene following drug perturbation
Measurement: gene expression by RNA-seq

Larotrectinib sulfate perturbation in RKO cell line (Tahoe Therapeutics)

Increased expression (100):
LAMB3 IMMP2L STAT1 AHNAK EXT1 ARHGAP22 RPS3 FLNA RPL14 NPM1 NAV2 HNRNPA1 CORO1C S100A2 RPS4X RPL13A AKAP12 EXOC4 SP100 RPL7 IFI6 PPP3CA RPL4 VPS13B LRMDA
PHC2 RIGI SEMA3A DST CAPRIN2 FHL2 RABGAP1L VIM EEF1G RPL26 CD44 VCL PARP14 DLC1 IQCJ-SCHIP1 HSPA8 RB1CC1 PPP1R15A FHIT LPP MAST4 FMNL2 SERINC1 IGF2BP2 RPL12
ADAR CRIM1 RGMB BCAR3 TRAPPC9 HMGA2 DYNC1H1 HNRNPA2B1 ASAP1 PTPRG FEZ2 ANXA2 OGA RPS8 EIF2AK2 MYH9 APP POU2F1 ZNF438 TBC1D5 EMP1 BZW1 BICD1 DGKI CD55
BNIP3L RPL23 ZEB1 ADTRP CASC3 TDRD7 PCMTD1 DNAH14 MTAP EZR KDM3A GNAQ NALF1 EGFR MYL6 ZNFX1 GLIPR1 SPTBN1 PTMA SMAD3 ATP6V1C1 FAM13A ST13 H1-0 SPTAN1

Decreased expression (100):
- MT2A (metallothionein 2A)
- IARS1 (isoleucyl-tRNA synthetase 1)
- HSP90B1 (heat shock protein 90 beta family member 1)
- GAPDH (glyceraldehyde-3-phosphate dehydrogenase)
- PDIA3 (protein disulfide isomerase family A member 3)
- RBPJ (recombination signal binding protein for immunoglobulin kappa J region)
- ABL2 (ABL proto-oncogene 2, non-receptor tyrosine kinase)
- ITGB1 (integrin subunit beta 1)
- HDAC9 (histone deacetylase 9)
- PTK2 (protein tyrosine kinase 2)
- NAV3 (neuron navigator 3)
- HSPA9 (heat shock protein family A (Hsp70) member 9)
- ERBIN (erbb2 interacting protein)
- SETD5 (SET domain containing 5)
- RAB7A (RAB7A, member RAS oncogene family)
- CALU (calumenin)
- ACTG1 (actin gamma 1)
- P4HB (prolyl 4-hydroxylase subunit beta)
- PKM (pyruvate kinase M1/2)
- POTEF (POTE ankyrin domain family member F)
- SEC24A (SEC24 homolog A, COPII component)
- HSPA5 (heat shock protein family A (Hsp70) member 5)
- NUP58 (nucleoporin 58)
- HSP90AA1 (heat shock protein 90 alpha family class A member 1)
- TAF1D (TATA-box binding protein associated factor, RNA polymerase I subunit D)
- HSPD1 (heat shock protein family D (Hsp60) member 1)
- RRBP1 (ribosome binding protein 1)
- ATAD2 (ATPase family AAA domain containing 2)
- SRPK2 (SRSF protein kinase 2)
- ANKRD17 (ankyrin repeat domain 17)
- NF1 (neurofibromin 1)
- ZNF207 (zinc finger protein 207)
- GOLGA4 (golgin A4)
- JMJD1C (jumonji domain containing 1C)
- ARIH1 (ariadne RBR E3 ubiquitin protein ligase 1)
- MAP1LC3B (microtubule associated protein 1 light chain 3 beta)
- MMAB (metabolism of cobalamin associated B)
- PHLDA1 (pleckstrin homology like domain family A member 1)
- HIVEP2 (HIVEP zinc finger 2)
- PFN1 (profilin 1)
- TXNRD1 (thioredoxin reductase 1)
- CREB5 (cAMP responsive element binding protein 5)
- ELL2 (elongation factor for RNA polymerase II 2)
- DIAPH3 (diaphanous related formin 3)
- HNRNPC (heterogeneous nuclear ribonucleoprotein C)
- HM13 (histocompatibility minor 13)
- MKLN1 (muskelin 1)
- FBXO11 (F-box protein 11)
- ADAMTS6 (ADAM metallopeptidase with thrombospondin type 1 motif 6)
- ZFAND3 (zinc finger AN1-type containing 3)
- KMT2E (lysine methyltransferase 2E (inactive))
- RPL8 (ribosomal protein L8)
- HMGA1 (high mobility group AT-hook 1)
- ERO1A (endoplasmic reticulum oxidoreductase 1 alpha)
- WAC (WW domain containing adaptor with coiled-coil)
- SET (SET nuclear proto-oncogene)
- MCTP1 (multiple C2 and transmembrane domain containing 1)
- EGR1 (early growth response 1)
- NDRG1 (N-myc downstream regulated 1)
- ADNP (activity dependent neuroprotector homeobox)
- EEF2 (eukaryotic translation elongation factor 2)
- NUFIP2 (nuclear FMR1 interacting protein 2)
- LOC112694756 (uncharaterized LOC112694756)
- USP34 (ubiquitin specific peptidase 34)
- SEC24D (SEC24 homolog D, COPII component)
- PBX3 (PBX homeobox 3)
- POLR2A (RNA polymerase II subunit A)
- KRR1 (KRR1 small subunit processome component)
- PABPC1 (poly(A) binding protein cytoplasmic 1)
- COG5 (component of oligomeric golgi complex 5)
- SON (SON DNA and RNA binding protein)
- RBM25 (RNA binding motif protein 25)
- FTL (ferritin light chain)
- RPL35 (ribosomal protein L35)
- STC1 (stanniocalcin 1)
- ATP2A2 (ATPase sarcoplasmic/endoplasmic reticulum Ca2+ transporting 2)
- UBA6 (ubiquitin like modifier activating enzyme 6)
- CCDC88A (coiled-coil and HOOK domain protein 88A)
- AKAP9 (A-kinase anchoring protein 9)
- EPRS1 (glutamyl-prolyl-tRNA synthetase 1)
- ANXA5 (annexin A5)
- TBL1XR1 (TBL1X/Y related 1)
- EPB41L2 (erythrocyte membrane protein band 4.1 like 2)
- HERC4 (HECT and RLD domain containing E3 ubiquitin protein ligase 4)
- PSMD14 (proteasome 26S subunit, non-ATPase 14)
- RAP1B (RAP1B, member of RAS oncogene family)
- UBE3C (ubiquitin protein ligase E3C)
- BRD4 (bromodomain containing 4)
- WDR43 (WD repeat domain 43)
- SRPK1 (SRSF protein kinase 1)
- ZNF644 (zinc finger protein 644)
- WNK1 (WNK lysine deficient protein kinase 1)
- OLA1 (Obg like ATPase 1)
- WSB1 (WD repeat and SOCS box containing 1)
- CNOT1 (CCR4-NOT transcription complex subunit 1)
- OSBPL8 (oxysterol binding protein like 8)
- FUBP3 (far upstream element binding protein 3)
- NABP1 (nucleic acid binding protein 1)
- YARS1 (tyrosyl-tRNA synthetase 1)
- MT1X (metallothionein 1X)
